Organism: Homo sapiens
Source: Harmonizome dataset Carcinogenome Chemical Perturbation Carcinogenicity Signatures
Set type: small molecule perturbation
Association: gene-small molecule perturbation associations by differential expression of gene following small molecule perturbation
Measurement: gene expression by L1000 assay

Increased expression (32):
E2F2, MLLT11, PPARG, NOTCH1, C2CD2, SMIM40, STIMATE, CHN1, PRR15L, RAB21, SSBP2, NMU, KIF5C, RRS1, APBB2, GNA15, DCUN1D4, CEP57, GPATCH8, AREL1, TRMT112, WASF3, CREG1, GTF3A, CDC45,
BAMBI, GSTZ1, MYOM1, STXBP2, FSD1, CDCA4, CYP1A1

Decreased expression (27):
ALDH1A1, ZNF586, CD320, ADI1, LDHD, TLCD3A, CASP7, MAPK13, PSMB10, ZMIZ1, VDAC1, JMJD6, PKIG, MAP7, FHL2, ERBB2, ST6GALNAC2, RBM15B, PRPF4, IQSEC2, MXRA7, RNF167, CCNB1, CCNH, GDPD2,
GLI1, PRKACG

Gene list: CRCGN008_HEPG2_24H:E06
[(phosphonomethyl)amino]acetic acid compound with 2-propanamine (1:1) 0.64 um perturbation at 24 h in HEPG2 (Carcinogenome)
